# NUS1

Organism: Homo sapiens
Source: CM4AI KOLF21J CRISPRi Gene Perturbation Atlas, Harmonizome

Up-regulated genes (467):
ABCC2, ABI3BP, ACAA1, ADAM33, ADAM7, ADAMTSL2, ADCY6, ADGRE2, ADGRG3, ADM5, ADORA2B, AFP, ALDH8A1, ALPK1, AMER3, ANG, ANGEL1, ANKFN1, AP1S1, APOL2, ARC, ARHGEF10L, ARHGEF5, ARL13B, ARL5C,
ARPC1A, ART4, ASPNAT, ATP6V1C2, ATRNL1, AVPI1, AXIN2, AZU1, B3GALT4, B3GALT9, B3GAT2, BCDIN3D, BCL2L11, BCL2L2, BCL6B, BEAN1, BMP7, BOLA1, BRME1, BTN2A1, BTN3A1, C11orf58, C2orf76, C3, C3orf80,
C4orf50, C5orf58, C9orf43, CACNA1H, CARMIL2, CATSPERB, CBX7, CCDC88B, CD38, CD72, CD74, CDK1, CDKN2D, CEBPD, CENPX, CEP131, CEP170B, CFAP418, CFAP77, CHRNA9, CHST13, CHST15, CHST3, CLASRP, CLCN1,
CLDND2, CMYA5, CNKSR1, CNR1, COL11A2, COL4A4, COL7A1, COPE, COQ9, CORIN, CRTC2, CRY2, CRYBB1, CUX2, CYGB, CYP26A1, CYP2C8, CYP2F1, CYP3A7, CYSTM1, DCAF12L1, DCDC2, DCK, DLG2, DNAAF6,
DNAH3, DNAI2, DNAI4, DNAJC12, DPF1, DUSP2, E2F2, ECEL1, ECSIT, EDIL3, EFEMP2, EFHB, EGFL6, EGR1, EHBP1L1, EIF1AD, EIF2S3, EIF4EBP2, ELAPOR1, ELK1, EMILIN2, ENDOV, ENKD1, ENTPD7, EPHA10,
EPHX3, ERAP1, ERVH48-1, ESRRB, EVA1A, EVI5L, FABP6, FAM107B, FAM114A1, FAM43A, FAM86B1, FANCG, FBXL14, FBXL17, FBXL3, FBXL6, FBXO6, FHL2, FIBCD1, FLRT1, FLVCR2, FLYWCH1, FOXD3, FOXO4, FTCDNL1,
GAL3ST4, GALNT16, GAS1, GDPD2, GLP1R, GLYCTK, GNL2, GNPTG, GOLGA6L7, GPATCH1, GPD1L, GPLD1, GPN3, GPNMB, GPR153, GPRASP2, GPRC5C, GRIP2, H2AC8, H2BC21, H3-7, H4C3, HELZ2, HMCN2, HNRNPA1,
HNRNPA1L3, HOMEZ, HS3ST1, HSPA4L, HYAL1, ICOSLG, IFNE, IGFLR1, IGSF23, IGSF6, IL17RE, IL27RA, ILKAP, INKA2, INMT, IPO13, IQCC, IRF8, ITGA6, ITK, ITPKB, JCAD, KAT2A, KBTBD8, KCNK10,
KCNK4, KCTD16, KCTD18, KIRREL3, KITLG, KLHL21, KLK1, KYNU, LASP1NB, LDHD, LENG9, LGI4, LIN7B, LINGO3, LINS1, LIPA, LOC102723564, LOC112694756, LOXHD1, LRRC37A, LRRC58, LRRN2, LURAP1, LYRM9, MANSC1,
MAP3K15, MAP7D2, MARS2, MBD5, MCMDC2, MGAT4D, MIDEAS, MIEF2, MIF4GD, MISP3, MPND, MROH7, MTHFR, MTTP, MYBPHL, MYO18B, MYT1, NABP1, NAT1, NBPF10, NBPF14, NDNF, NDRG2, NDUFV3, NECAB1,
NEFH, NIPSNAP3A, NKRF, NPC2, NPFFR1, NR4A1, NRL, NT5E, NTF4, NUP62CL, NXNL2, OLFML1, OSMR, OTX1, P2RY11, PABPC4L, PACSIN1, PANX2, PAQR5, PARM1, PARS2, PARVA, PCBP4, PCDHGA6, PDGFRL,
PDP1, PEX39, PF4, PFKFB1, PGAM2, PGF, PGGT1B, PHEX, PHYHD1, PI4KA, PLA2G4B, PLEKHG4, POLL, POLM, POLRMT, POU2F3, PPARGC1A, PPM1M, PRH1-TAS2R14, PRMT6, PROC, PRPF39, PRR14, PRSS27, PRSS41,
PRX, PTEN, PTGER3, PTH2, PTPRB, PUS10, PXDNL, RAB9B, RABL3, RAD21L1, RAP1GAP2, RBM46, RBM8A, RBPJL, RECQL5, RELL2, RHEBL1, RIT2, RNF19A, RNH1, ROBO2, RPL18, RPRD1A, RPS27A, RS1,
RSPO2, RTN4RL2, RUMY2, RUNDC3A, RXRA, SAMD14, SAMHD1, SAP25, SASH3, SATL1, SAXO6, SCN11A, SDR42E1, SDR9C7, SELENOS, SERPINE1, SERTM2, SFMBT2, SGCZ, SH2D3C, SHF, SLC12A1, SLC13A5, SLC14A2, SLC16A7,
SLC25A14, SLC25A25, SLC25A5, SLC26A7, SLC30A3, SLC35A4, SLC35F4, SLC38A1, SLC41A3, SLC52A3, SLC60A1, SLC67A2, SLFN5, SLX4, SMARCC1, SMIM10L2B, SMIM38, SMO, SMURF1, SNRPB, SNX21, SNX33, SP100, SP6, SPATC1L,
SPDYE2, SPDYE21, SPMIP9, SSU72, SSUH2, ST3GAL5, ST8SIA4, ST8SIA5, STK36, STPG4, SULT1A2, SUSD6, TAC4, TAGLN, TBL2, TEKTIP1, TEX264, THSD1, THSD7A, TIGD6, TM2D2, TM9SF1, TMEM106C, TMEM107, TMEM121,
TMEM150B, TMEM185B, TMEM190, TMEM258, TMEM51, TMEM53, TMEM60, TMEM81, TMPRSS11F, TMPRSS4, TMT1A, TOLLIP, TOMT, TPRA1, TPTE2, TRAM1L1, TRAPPC9, TRIM26, TRMT2A, TRPC6, TSACC, TSG101, TSPAN15, TTBK1, TTC27,
U2AF1L4, UAP1L1, UBE2D4, UBOX5, UNC80, USP4, UST, VEPH1, VGLL3, VPS13B, WDR24, WDR70, WSB2, YIF1A, ZBED8, ZBTB42, ZFHX4, ZFP90, ZNF181, ZNF202, ZNF205, ZNF25, ZNF274, ZNF30, ZNF341,
ZNF382, ZNF469, ZNF517, ZNF548, ZNF550, ZNF57, ZNF607, ZNF672, ZNF747, ZNF763, ZNF780A, ZNF805, ZNHIT2, ZSCAN2, ZSCAN20, ZSCAN30, ZYG11A
